# SR-2640

Organism: Homo sapiens
Source: Enrichr library LINCS L1000 Chem Pert Consensus Sigs
Set type: genes differentially expressed after treatment with a drug or compound
Resource: https://maayanlab.cloud/sigcom-lincs/#/Download

Up-regulated or higher (243):
ABHD6, ACKR3, ADCY9, ADGRG2, ADGRG6, ADIRF, AGL, AHCY, AMIGO2, ANXA4, AOC1, AOPEP, AOX1, APOA2, ARMCX2, ARNT2, ASPM, ASS1, ATP1A1, BLNK, BMP2, BST2, C7, CACNA2D2, CALCA,
CAMK2N1, CAMSAP2, CAND1, CASP7, CAV1, CCK, CCNB1, CCNB2, CD40, CD81, CDC20, CDC25B, CDH6, CDKN2C, CDKN3, CES3, CETN3, CFH, CHAC1, CHRNA9, CLDN10, COL14A1, CREB1, CTSC, CXCL12,
CXCL14, CXCL6, CYBA, CYP1B1, CYP4B1, DEFA5, DHRS2, DUSP11, DUT, EIF3M, EMP2, ENPEP, ENPP1, F3, FBL, FBLN1, FBLN5, FBP1, FGFR2, FRZB, FUT8, FZD5, FZD6, GAS1, GAS6,
GINS1, GOLGA8A, GPC3, GPRC5C, GREM1, GSPT2, HEG1, HELLS, HES1, HOXA10, HOXB6, HOXC4, HOXC6, HSD17B6, HSPA8, IARS2, ID1, IDO1, IFNAR2, IGFBP3, IGFBP4, IGFBP5, IKZF1, IL15, IL1R1,
IL7R, IMP3, ITGB1BP1, ITGB3BP, ITM2C, ITPR3, JCHAIN, KCNJ16, KIF20A, KRT18, KRT19, KRT8, L1CAM, L1TD1, LAMB3, LAMP5, LDB2, LEFTY1, LIN28A, LMNB1, LPCAT1, LXN, LY6E, LY96, LYN,
MET, MFAP5, MGAT4B, MKKS, MMD, MMP7, MN1, MRPS2, MRPS27, MXRA5, NANOG, NDN, NELL2, NLRP2, NNMT, NPY1R, NUCKS1, NUDT11, NUSAP1, OIP5, OLFM1, OLFM4, OLFML3, OPHN1, PAEP,
PAX8, PCNA, PCP4, PCSK1, PDZK1, PGAM1, PHC1, PLCB1, PLPP1, PLPP3, PLS3, PNKP, PODXL, POGLUT2, PPFIBP2, PPIC, PPP1R3C, PRPS2, PSG5, PSMB4, PTGIS, PTTG1, PURA, QPRT, RAP2A,
RARRES2, RASIP1, RBM34, RCN1, REV1, RPS6KA2, RRAS2, RRM1, SCD5, SCUBE2, SGPP1, SKP2, SLAMF7, SLC24A3, SLC25A24, SLC30A1, SLC38A2, SLC3A1, SLC4A4, SLC7A8, SMC1A, SMYD2, SNAI2, SNX5, SORD,
SPINK1, SPINT1, SPINT2, SSBP2, SST, ST6GAL1, ST6GALNAC2, STK26, STS, TAGLN, TBC1D9, TENT4A, TFF3, TFPI2, TGFA, TMBIM4, TMEM176A, TMEM176B, TMEM230, TMT1A, TMX4, TNFAIP6, TNFRSF11B, TNFRSF21, TOMM20,
TOP2A, TPBG, TRIM44, TRIM68, TRMT5, TSPAN8, TSPYL5, TXNDC9, TYMS, UBQLN2, VAV3, VDAC1, WEE1, WFDC1, WFDC2, WNT5A, WNT5B, WT1

Down-regulated or lower (247):
MAP1B, AK1, SSR1, ARHGAP12, GSAP, PRPF19, DHCR7, ZEB1, PRKCQ, ACP6, MYBPC1, HLA-A, GNAS, HMGCS1, PSMB8, HPSE, PSMD2, PTP4A1, NCF2, TLR4, PHLDA2, DKK1, TCF4, SPRR1B, RHCG,
S100A7, SRP54, GPM6A, DLK1, ITGAM, ARF3, CYP51A1, IL2RG, LTF, MT1X, THOC2, MLF1, STK38L, CD14, PARD3, CD2, GPRC5A, MARCKSL1, FADS2, CIAO3, WFS1, STAM, ICA1, CTH, BCL2A1,
NDRG4, CLIP2, TRPS1, STYXL1, CHRNA1, P4HA1, QDPR, PRDX1, SH3BGR, ZFP36, GJA1, CNN3, CST6, CARMIL1, MAP7, WIF1, DNAJB1, APOD, ALOX5AP, UCHL1, CYTL1, TAP1, DRC9, PLA2G4C, PHLPP1,
BMI1, TDO2, ATP6V0E2, TSPAN7, PLAUR, ECI2, CXCL8, PI3, E2F2, CD163, MX1, CCL5, TMSB15A, JMJD1C, TNIK, CD8A, ZDHHC11, DPYSL3, AHNAK2, RALA, SAT1, CCL18, ELOVL5, JMJD6, MYO6,
LAPTM5, HS3ST1, CCDC6, HMBOX1, MCOLN1, SORBS1, SLC5A6, S100A9, SLC12A2, MMP1, BPHL, PTP4A3, GRN, PHYH, PTX3, ARF4, HLA-B, FABP4, SYNM, FAR2, CSTB, AQP4, PLIN2, HLA-DQA1, SMPX,
EPHB3, TNNC2, BUD23, PMP2, FKBP11, CXCL2, CNPY3, TWIST1, IL1RN, RCBTB1, ACSL3, SPRR2B, TNFAIP3, KLHL24, RELB, SPP1, COL5A2, CD36, KDM3A, DOCK10, IL13RA2, PLAAT1, AZGP1, RRAGD, CAPN3,
TUBB2A, NPR3, CDK2AP1, GOLT1B, KLF5, LRBA, DIO2, MEF2C, GFAP, GRIA2, CST7, LSM12, NCALD, CSGALNACT1, KRT81, SLC27A2, GYG1, PSAP, CXCL5, GASK1B, IFRD1, CYBB, HSPA6, SRGN, PDLIM3,
CD34, C5AR1, BIK, PLEKHB1, ETNK1, NEBL, FAM171A1, CDKN1A, B4GALT5, TNFRSF10B, CCDC86, CHI3L2, FOSL1, SLC47A1, AXL, PCDH9, TUBB2B, COBL, UBAP2, COCH, HACD1, FN1, EIF1AY, DCBLD2, FCER1G,
DCLK1, TM4SF1, NSDHL, GTPBP4, MYB, KIF5B, NEU1, ZIC1, HOPX, GEM, PRAME, LGALS8, ARL8B, TACC2, ICAM1, PDE4B, BIN1, TESC, GBE1, YME1L1, PTPRZ1, SEC13, SOX9, SPINK2, PSME4,
TPPP3, HIP1, SCEL, RAC2, CXCL3, SCRG1, METRN, S100A8, WASL, NAMPT, GNAI1, RBKS, ALDH3B1, FABP5, CHD7, CKM, ALDH3A1, SERPINB2, WSB2, PPP1R9A, PERP, GPER1
